POLR3G
Homo sapiens, Harmonizome dataset CM4AI KOLF21J CRISPRi Gene Perturbation Atlas

polymerase (RNA) III (DNA directed) polypeptide G (32kD).  (NCBI Entrez Gene Database, 10622)

Set type: gene perturbation
Association: gene-gene perturbation associations by differential expression of gene A following perturbation of gene B
Measurement: gene expression by RNA-seq

Increased expression (295):
LCN12 TNFRSF13C CLPSL1 CD38 CD52 LTBR ATP13A4 KIAA1755 SPAG1 ZNF562 CD177 NUPR1 TMEM191B FRK NUDT17 PSAT1 TMEM225B GCNT3 FRMPD2 NOXA1 DUSP26 ECEL1 ABI3BP C4BPA CHRD
ZNF527 HEY1 KIAA2012 DRG1 RPS6KA2 ADAT3 S100A2 ANKRD34A GJB5 PAX3 CD300A DLAT SSTR5 GYPE FAM184A HCRTR2 GJB3 BRINP2 FAM221B LARP6 MMP21 METTL15 SESN2 HAX1 NRG3
MAGEC3 NLRP9 NLRP3 GALNT9 IL17B TCN1 SLC9C2 ANK2 NPIPA7 B3GNT3 FAM216B ERC2 AVP LGALS4 ETV7 SPACA7 MPP4 RNF39 TNFSF4 PPP1R3G ARMH2 CD70 TAF1L ABCA9 MLANA
ABCB11 WNT9B GDF9 GPR83 PNPLA1 MPPED1 SAA2 PGLYRP1 KHDC1L GCSAM TMPRSS5 CRACDL SPACA9 VEGFD MIGA2 SGO1 MEAK7 PHF24 ERVW-1 PTH1R FAM220A PDF SLC2A7 INSRR PRR18
ACOT4 IZUMO1 FPR3 USH1G LY86 EQTN OR52H1 RAI2 CCDC17 DRICH1 OR10A5 ATP8A1 SPMAP1 PCDHB13 PCDHB11 SCIMP PDE1B MYH13 IL6 HAP1 C1orf162 S1PR1 LIX1 WNT11 CLEC3A
PPP1R42 LTBP2 DUSP10 RBBP8NL HOGA1 PRM1 DCAF8 NPFFR1 C11orf16 SPATA4 CD5L TMEM31 NTN3 GON4L GPR68 CSDC2 PLSCR2 ERICH6 CDH22 OR56A3 CDH26 EDN1 MOS EIF4EBP1 AQP3
HHLA2 B4GALNT1 AGAP2 CBX8 PPP1R14D ANKRD53 COL6A5 CATIP PCDHA13 ZC3H12D ACE2 CTXN2 ZNF843 KLK7 SSC5D PCDH12 FCRL1 MAB21L3 POU2AF1 ENTPD2 PCDHGA4 FCRLB HCLS1 CRHR2 DOCK1
NRIP2 SAMD5 LY6G6D ISX GOLGA8T GOLGA8J FUT9 POTEI CMPK2 ZNF835 TULP2 RIN3 AK9 ABHD4 LY6G6C PADI3 CHST5 TTC36 CYP3A43 ST18 C10orf95 ARGFX PHACTR3 SNTN CD80
NAT16 SLC17A6 NTSR1 C22orf31 WNT4 NBPF20 MBOAT4 ABCG8 GP1BA EBF2 EBF4 ITGBL1 RASA4 CCL27 HS3ST6 PRSS54 CCDC78 DES ERMN PRSS50 ESAM STARD8 CMKLR1 EFHB ADPRH
TMPRSS7 CUTA ARB2A FBXO6 VPS35L SLC38A10 SYN3 CBLB TULP4 KDM4A ZNF213 INTS15 STRBP MAPK6 ECSIT HRK ATG9B PGBD1 H2BC14 NPHP1 KIAA0319 KLC2 MT1G VAV3 COPS2
ADARB1 FHIT PAAF1 PIP4K2C HACD2 PPP6R3 NR2C2 NSUN7 MZF1 SH3BGR SLC1A1 NRP1 UFL1 CDC42BPA ABCB8 PKIA TENM2 BCAP29 KAT8 MUTYH FTH1 LARS1 GDAP1 P3H3 PNPLA5
TMEM150A COQ6 UPF3A TBC1D19 TMEM92 RIDA NKAIN3 FCF1 STXBP5 APRT NYNRIN SORD SH2D4B TRAPPC2 PYCARD AIM2 TMEM161B HADHA SYCE2 TMX1

Decreased expression (123):
- SOX9 (SRY-box transcription factor 9)
- SCD (stearoyl-CoA desaturase)
- PON3 (paraoxonase 3)
- CACNG2 (calcium voltage-gated channel auxiliary subunit gamma 2)
- ABHD11 (abhydrolase domain containing 11)
- CACNA2D4 (calcium voltage-gated channel auxiliary subunit alpha2delta 4)
- CCDC74A (coiled-coil domain containing 74A)
- UBE2E1 (ubiquitin conjugating enzyme E2 E1)
- UEVLD (UEV and lactate/malate dehyrogenase domains)
- RHBG (Rh family B glycoprotein)
- SSUH2 (ssu-2 homolog)
- COIL (coilin)
- EBF3 (EBF transcription factor 3)
- ATP6V0A4 (ATPase H+ transporting V0 subunit a4)
- SERTM1 (serine rich and transmembrane domain containing 1)
- RTP1 (receptor transporter protein 1)
- GJB7 (gap junction protein beta 7)
- SERPINE3 (serpin family E member 3)
- SACK1E (scaffolding CK1 anchoring protein E)
- LYNX1 (Ly6/neurotoxin 1)
- ARSI (arylsulfatase family member I)
- ECHDC3 (enoyl-CoA hydratase domain containing 3)
- C16orf86 (chromosome 16 open reading frame 86)
- HIPK4 (homeodomain interacting protein kinase 4)
- SLC44A4 (solute carrier family 44 member 4)
- IL6R (interleukin 6 receptor)
- TRIM15 (tripartite motif containing 15)
- ADH6 (alcohol dehydrogenase 6 (class V))
- TACSTD2 (tumor associated calcium signal transducer 2)
- FAM107A (family with sequence similarity 107 member A)
- TAPBPL (TAP binding protein like)
- LOC114841035 (uncharacterized LOC114841035)
- POLR3G (RNA polymerase III subunit G)
- TCIRG1 (T cell immune regulator 1, ATPase H+ transporting V0 subunit a3)
- CHCHD6 (coiled-coil-helix-coiled-coil-helix domain containing 6)
- ILDR2 (immunoglobulin like domain containing receptor 2)
- LOC112694756 (uncharaterized LOC112694756)
- SYNJ1 (synaptojanin 1)
- CBX4 (chromobox 4)
- MYZAP (myocardial zonula adherens protein)
- CPXM1 (carboxypeptidase X, M14 family member 1)
- HNRNPA0 (heterogeneous nuclear ribonucleoprotein A0)
- ZNF446 (zinc finger protein 446)
- PLCD3 (phospholipase C delta 3)
- CSAG3 (CSAG family member 3)
- C2orf72 (chromosome 2 open reading frame 72)
- CLPSL2 (colipase like 2)
- MBNL2 (muscleblind like splicing regulator 2)
- POLR2B (RNA polymerase II subunit B)
- NOTCH1 (notch receptor 1)
- THAP10 (THAP domain containing 10)
- RBM15B (RNA binding motif protein 15B)
- DHDDS (dehydrodolichyl diphosphate synthase subunit)
- PGRMC2 (progesterone receptor membrane component 2)
- SNRPB2 (small nuclear ribonucleoprotein polypeptide B2)
- FAM89B (family with sequence similarity 89 member B)
- OAZ1 (ornithine decarboxylase antizyme 1)
- C5 (complement C5)
- RPS29 (ribosomal protein S29)
- BFSP1 (beaded filament structural protein 1)
- PFKP (phosphofructokinase, platelet)
- ZNF19 (zinc finger protein 19)
- EGR1 (early growth response 1)
- RPL28 (ribosomal protein L28)
- RPL41 (ribosomal protein L41)
- GTPBP10 (GTP binding protein 10)
- SLC50A1 (solute carrier family 50 member 1)
- RPL7L1 (ribosomal protein L7 like 1)
- AGO2 (argonaute RISC catalytic component 2)
- FABP3 (fatty acid binding protein 3)
- SLC25A5 (solute carrier family 25 member 5)
- PIH1D1 (PIH1 domain containing 1)
- CAB39L (calcium binding protein 39 like)
- HS3ST5 (heparan sulfate-glucosamine 3-sulfotransferase 5)
- RRP15 (ribosomal RNA processing 15 homolog)
- RSPH3 (radial spoke head 3)
- CEBPZOS (CEBPZ opposite strand)
- MYB (MYB proto-oncogene, transcription factor)
- AVPI1 (arginine vasopressin induced 1)
- CSPG5 (chondroitin sulfate proteoglycan 5)
- DYRK3 (dual specificity tyrosine phosphorylation regulated kinase 3)
- MARCHF8 (membrane associated ring-CH-type finger 8)
- ZNF415 (zinc finger protein 415)
- PAIP2 (poly(A) binding protein interacting protein 2)
- RAB5C (RAB5C, member RAS oncogene family)
- ZNF17 (zinc finger protein 17)
- RAP1A (RAP1A, member of RAS oncogene family)
- RPS19BP1 (ribosomal protein S19 binding protein 1)
- DLGAP3 (DLG associated protein 3)
- S1PR2 (sphingosine-1-phosphate receptor 2)
- MYPOP (Myb related transcription factor, partner of profilin)
- KITLG (KIT ligand)
- ZNF737 (zinc finger protein 737)
- FAM131A (family with sequence similarity 131 member A)
- SELENOH (selenoprotein H)
- VPS33A (VPS33A core subunit of CORVET and HOPS complexes)
- CFAP46 (cilia and flagella associated protein 46)
- PGAM5 (PGAM family member 5, mitochondrial serine/threonine protein phosphatase)
- SNX8 (sorting nexin 8)
- MLF1 (myeloid leukemia factor 1)
- LASP1 (LIM and SH3 protein 1)
- PRKD3 (protein kinase D3)
- ZNF143 (zinc finger protein 143)
- RPL27A (ribosomal protein L27a)
- HNRNPUL1 (heterogeneous nuclear ribonucleoprotein U like 1)
- MIMS2 (mitochondrial inner membrane structural 2)
- OTULINL (OTU deubiquitinase with linear linkage specificity like)
- ZFPL1 (zinc finger protein like 1)
- SSTR2 (somatostatin receptor 2)
- RABGAP1 (RAB GTPase activating protein 1)
- ANO10 (anoctamin 10)
- UPF3B (UPF3B regulator of nonsense mediated mRNA decay)
- PXMP4 (peroxisomal membrane protein 4)
- RFX4 (regulatory factor X4)
- EXOC3 (exocyst complex component 3)
- RBM28 (RNA binding motif protein 28)
- PRPH2 (peripherin 2)
- IL17C (interleukin 17C)
- MYBPC1 (myosin binding protein C1)
- ARRDC2 (arrestin domain containing 2)
- CIDEB (cell death inducing DFFA like effector b)
- CD79B (CD79b molecule)
- DPP6 (dipeptidyl peptidase like 6)
